Organism: Homo sapiens
Source: Harmonizome dataset CMAP Signatures of Differentially Expressed Genes for Small Molecules
Set type: small molecule perturbation
Association: gene-small molecule associations by differential expression of gene following small molecule perturbation
Measurement: gene expression by microarray

Increased expression (97):
VEGFD, RNF126P1, PMAIP1, MARK4, EGR2, RIGI, NEB, UBE2I, IRS2, GEM, CXCL8, ASAP3, NR4A1, ATF3, FZD5, C5AR1, IFIT2, JUN, N4BP2L2, FBXO4, FOS, SH3TC1, TNFRSF10B, ATF5, CCRL2,
LEFTY1, NUP88, ATP10B, EGR1, TENT5C, ICAM1, FOSB, C4BPA, SLC7A11, OSGIN1, CCDC87, TNFRSF25, ETV4, PCDHB17P, AIPL1, MVB12B, ASIC1, ZNF358, BST2, IER2, FRMD4B, DAPK1, ENO3, KLF2, HBEGF,
DDIT3, NUP188, TBCD, PCK1, TSC22D4, TNFAIP3, CHAC1, HERC5, NR4A3, GADD45A, HPX, PPP1R15A, DUSP6, ARAP1, MAPK7, DUSP10, H3C2, MAFF, IRF1, OASL, SPIB, MATN1, RND1, DDIT4, DDX60,
KLHL24, SRCAP, RELB, ICOSLG, KCNJ13, INHBE, PBXIP1, PHLDA1, BHLHE40, BAIAP3, COL9A3, MT1F, NPAS3, RHEB, DUSP1, FOSL1, RNF125, IFIT1, FHL1, CSF1, DNAJB9, KLF6

Decreased expression (100):
ACADSB ACSL4 ACTL8 ALS2CL ANXA2P3 APOD ARHGDIB B3GNT2 BFSP1 C6orf47 CACNA1H CBR4 CCDC69 CCDC85C CDC42EP1 CENPO CORT DMTN DOCK4 DYRK3 EGFL7 ENTPD5 ETNK2 FAABTP FAM110B
FAM86C1P GCNT1 GPR143 HIRA IFT54 IRAK4 KREMEN2 LGALS4 LHX6 LIN7A LINC03124 LMNB1 LY6G6C MAFB MBTD1 MC1R METTL8 MRNIP MRPS18C NIPAL2 NPIPB3 NT5E OR7E156P OR7E47P PAQR6
PARD6A PCDHA6 PDE12 PDE6C PDIA3 PDPR PER3 PGR PLEKHA6 POP1 POTEKP RAB33B RASSF8 RPL23AP32 S100A9 SAMD9 SCML2 SEC14L2 SLC16A6 SLC35C1 SLC4A8 SLC9A2 SMARCD3 SNAPC2 SPINK5
STAG3L4 STIM1 SUV39H2 TAB1 TAF13 TBL1XR1 TBX19 TET3 THNSL1 THNSL2 TLR5 TMEM121 TMEM38B TNFRSF11A TNKS2 TRMT9B UBQLN4 UBTD1 USB1 WDR76 ZBTB44 ZBTB6 ZNF253 ZNF506 ZNF778

Set: cloperastine-4732
